Macitentan_NCI-H2122
Homo sapiens, Harmonizome dataset Tahoe Therapeutics Tahoe 100M Perturbation Atlas

Macitentan perturbation in NCI-H2122 cell line (Tahoe Therapeutics)

Set type: drug perturbation
Association: gene-drug perturbation associations by differential expression of gene following drug perturbation
Measurement: gene expression by RNA-seq

Increased expression (100):
PDE4D, LAMB3, PTMA, ERC2, NFAT5, PRRC2C, SYNE2, GAPDH, RNF149, SPTBN1, ENO1, B2M, GRB10, PLAUR, FAM162A, GPC6, PGK1, ZFHX3, PCBP2, NAMPT, RPL17-C18orf32, EZR, DDX60, PTBP2, RPS12,
HNRNPD, ZC3HAV1, NCOR1, IFIH1, RAD51B, RBM39, YWHAE, SMARCA5, RAB2A, PDPK1, KMT2E, MORC3, HNRNPR, CSNK1G1, TNRC6B, DCBLD2, WDFY3, ITGA5, KHDRBS1, IFIT3, WNK1, TNPO3, TMED2, SPRED1, EEF2,
USP15, LYN, SETD5, RPS3, EIF1, NF1, DNAJC15, DOCK4, MYH9, PCBP3, UBE2K, ROCK2, SERBP1, QSER1, CHST11, CANX, LONP2, GARS1, DNAJC3, NFKB1, RPRD2, PPP2CA, CNOT9, HSP90B1, HNRNPDL,
SCAF11, PDE10A, SDC4, MLEC, DSTN, RPL19, BDP1, PHC3, PDLIM5, RABGEF1, AKT3, XRN2, CDKAL1, SMYD3, MINDY2, MAP4K4, MAP7, PDE4B, KRT17, DHX9, PRPF38B, CXXC1, OASL, HYOU1, EIF3H

Decreased expression (100):
- LMO7 (LIM domain 7)
- PITPNC1 (phosphatidylinositol transfer protein cytoplasmic 1)
- FN1 (fibronectin 1)
- HSP90AA1 (heat shock protein 90 alpha family class A member 1)
- ATOSA (atos homolog A)
- SEMA3C (semaphorin 3C)
- CEACAM5 (CEA cell adhesion molecule 5)
- EGFR (epidermal growth factor receptor)
- LAMC2 (laminin subunit gamma 2)
- BACE2 (beta-secretase 2)
- MUC16 (mucin 16, cell surface associated)
- SAMD4A (sterile alpha motif domain containing 4A)
- CEACAM6 (CEA cell adhesion molecule 6)
- HSPA5 (heat shock protein family A (Hsp70) member 5)
- FNDC3B (fibronectin type III domain containing 3B)
- IGF1R (insulin like growth factor 1 receptor)
- ANTXR2 (ANTXR cell adhesion molecule 2)
- OSMR (oncostatin M receptor)
- ACTG1 (actin gamma 1)
- AHNAK (AHNAK nucleoprotein)
- LPP (LIM domain containing preferred translocation partner in lipoma)
- MGAT5 (alpha-1,6-mannosylglycoprotein 6-beta-N-acetylglucosaminyltransferase)
- IGFBP3 (insulin like growth factor binding protein 3)
- MXD1 (MAX dimerization protein 1)
- HECTD1 (HECT domain E3 ubiquitin protein ligase 1)
- ERO1A (endoplasmic reticulum oxidoreductase 1 alpha)
- HERC4 (HECT and RLD domain containing E3 ubiquitin protein ligase 4)
- DOCK5 (dedicator of cytokinesis 5)
- CAPN2 (calpain 2)
- SMURF1 (SMAD specific E3 ubiquitin protein ligase 1)
- SPDYA (speedy/RINGO cell cycle regulator family member A)
- ABHD17C (abhydrolase domain containing 17C, depalmitoylase)
- DSCAM (DS cell adhesion molecule)
- RPS6KA3 (ribosomal protein S6 kinase A3)
- SPNS2 (SPNS lysolipid transporter 2, sphingosine-1-phosphate)
- PTK2 (protein tyrosine kinase 2)
- MRPS6 (mitochondrial ribosomal protein S6)
- MON2 (MON2 regulator of endosome-to-Golgi trafficking)
- TBC1D8 (TBC1 domain family member 8)
- CYP3A5 (cytochrome P450 family 3 subfamily A member 5)
- TXNRD1 (thioredoxin reductase 1)
- CNKSR3 (CNKSR family member 3)
- ANKRD36C (ankyrin repeat domain 36C)
- MTUS1 (microtubule associated scaffold protein 1)
- CD59 (CD59 molecule (CD59 blood group))
- LGALS3 (galectin 3)
- RALGPS2 (Ral GEF with PH domain and SH3 binding motif 2)
- DUSP5 (dual specificity phosphatase 5)
- SOX4 (SRY-box transcription factor 4)
- POTEF (POTE ankyrin domain family member F)
- ZNF638 (zinc finger protein 638)
- KATNBL1 (katanin regulatory subunit B1 like 1)
- SERPINE1 (serpin family E member 1)
- ZC3H11A (zinc finger CCCH-type containing 11A)
- RCOR1 (REST corepressor 1)
- FAM107B (family with sequence similarity 107 member B)
- SP100 (SP100 nuclear body protein)
- FBXO11 (F-box protein 11)
- TMEM165 (transmembrane protein 165)
- TJP2 (tight junction protein 2)
- EXOC6B (exocyst complex component 6B)
- SLC6A14 (solute carrier family 6 member 14)
- PARD6B (par-6 family cell polarity regulator beta)
- SDCBP (syndecan binding protein)
- BTG1 (BTG anti-proliferation factor 1)
- RAB11FIP1 (RAB11 family interacting protein 1)
- IER3 (immediate early response 3)
- TJP1 (tight junction protein 1)
- INTS6 (integrator complex subunit 6)
- MMP1 (matrix metallopeptidase 1)
- RBM47 (RNA binding motif protein 47)
- EPS8 (EGFR pathway substrate 8, signaling adaptor)
- SLC7A2 (solute carrier family 7 member 2)
- WASF2 (WASP family member 2)
- GPCPD1 (glycerophosphocholine phosphodiesterase 1)
- STEAP4 (STEAP4 metalloreductase)
- HDLBP (high density lipoprotein binding protein)
- SHB (SH2 domain containing adaptor protein B)
- RAI14 (retinoic acid induced 14)
- NABP1 (nucleic acid binding protein 1)
- PLSCR1 (phospholipid scramblase 1)
- USP34 (ubiquitin specific peptidase 34)
- PHLDA1 (pleckstrin homology like domain family A member 1)
- ERBIN (erbb2 interacting protein)
- MED13 (mediator complex subunit 13)
- ABI1 (abl interactor 1)
- ZBTB20 (zinc finger and BTB domain containing 20)
- UBC (ubiquitin C)
- MAN2A1 (mannosidase alpha class 2A member 1)
- SCEL (sciellin)
- ITPR1 (inositol 1,4,5-trisphosphate receptor type 1)
- GNB1 (G protein subunit beta 1)
- IGF2 (insulin like growth factor 2)
- CATSPERB (catsper channel auxiliary subunit beta)
- TGFA (transforming growth factor alpha)
- ZMYND8 (zinc finger MYND-type containing 8)
- BRIP1 (BRCA1 interacting DNA helicase 1)
- SVIL (supervillin)
- MMP12 (matrix metallopeptidase 12)
- KCNMA1 (potassium calcium-activated channel subfamily M alpha 1)
